Organism: Mus musculus
Source: Enrichr library RNAseq Automatic GEO Signatures Mouse
Set type: genes differentially expressed between conditions of a GEO RNA-seq study

Up-regulated or higher (250):
Abat, Abca3, Abhd2, Abhd4, Acnat1, Acsl4, Adam10, Adam12, Adamts5, Adamts1, Adgra1, Adgrf5, Aff1, Aff2, Ak1, Anpep, Aox1, Aox3, Apcdd1, Apoe, Apol7e, Appl2, Arg2, Arid5a, Asb4, Asic4,
Atoh1, Atp2c2, Baiap2l2, Bambi, Bicdl1, Bmp4, Bspry, C1qtnf7, C2cd4b, C3, Ca8, Cacna1h, Calb2, Calcr, Calcrl, Capn1, Carmil3, Casd1, Cd177, Cd44, Ceacam1, Cebpa, Cemip, Chpf, Cited2,
Clca3a1, Ctnna2, Ctsf, Cxxc5, Cpn1, Daam2, Dach2, Dact1, Ddc, Dgkk, Dhrs7, Dkk1, Dkk2, Dlk1, Dll4, Dpep2, Dram1, Dusp5, Dusp6, Eeig2, Egfl6, Ehf, Ell2, Emb, Eno2,
Enpp1, Epdr1, Epha3, Eps8, Errfi1, Esm1, Esrrg, Etv4, Fam167a, Fat4, Fgf10, Fgf12, Foxa3, Frmd4b, Fsd1l, Furin, Gad1, Gata5, Gata6, Gch1, Gfi1, Gkn3, Glrx, Gm5884, Golm1,
Gramd1b, Grem1, Grin2a, Habp2, Hcn1, Hdc, Hif3a, Hoxb6, Id2, Idh1, Igfbp3, Igsf1, Igsf10, Ikzf4, Il18r1, Ints6l, Itga2, Itgb5, Itih2, Itm2c, Itpr1, Itpr3, Jak3, Kat6b, Kcnh1,
Kcnj2, Kcnk2, Kcnq5, Kif21b, Kit, Klk13, Lamp3, Lef1, Lhx3, Lpar3, Lrfn5, Map3k1, Mast4, Mef2c, Megf10, Meltf, Meox1, Mrtfb, Msx1, Mtss1, Muc4, Nhsl3, Nipal1, Nkx2-6, Nol4l,
Nr2f1, Nrxn1, Opcml, Parm1, Pcdh10, Pde4d, Pde7b, Pdx1, Pdzrn3, Peg10, Pgam1, Phactr2, Piwil4, Pkd1l1, Pkdcc, Plcl1, Pld5, Plekhd1, Plet1, Plin3, Plxdc2, Pon2, Pon3, Ppp1r9a, Prrx1,
Prrx2, Ptgr3, Pthlh, Ptpn13, Ptprk, Pyy, Rap1gap2, Rasa3, Rasd2, Rbm47, Retsat, Rfx6, Rims4, Ros1, Rtn1, Rtn4rl1, Runx2, Sardh, Sec11c, Sema3a, Sema3c, Serpinf1, Sftpa1, Sftpb, Sp5,
Sgce, Sgpp1, Sh3bgrl2, Shisa2, Shisa6, Sidt1, Sipa1l2, Slc16a12, Slc16a3, Slc1a1, Slc26a7, Slc2a1, Slc2a3, Slc34a2, Slit3, Soat1, Spats2l, Speg, Spred3, St3gal6, St8sia6, Stambpl1, Stk39, Stxbp5l, Svep1,
Tbx3, Tecpr1, Tef, Tenm4, Tgoln1, Tmem59, Tmprss4, Tnfsf13b, Trabd2b, Tshz1, Tshz2, Tspan1, Tspan7, Ttr, Tuba4a, Ube2h, Unc5b, Vsig1, Vwa5b2, Wnk4, Zeb1, Zfpm2, Zic5, Zzef1

Down-regulated or lower (250):
A4galt, Acsl5, Actg2, Adamdec1, Adcy2, Adcy7, Afap1l2, AI661453, Ak5, Akap5, Aldh1a7, Ankfn1, Ano1, Aopep, Ap1m2, Apol7b, Arhgap28, Arhgap8, Arhgef19, Arrb1, Arvcf, Asz1, B3galt5, BC021891, Bend7,
Bid, Bmp3, Ca2, Calcb, Cald1, Cckar, Ccn1, Ccnd1, Ccnd2, Ccno, Cd24a, Cd55, Cdh11, Cdh16, Cdh3, Celsr1, Cer1, Cftr, Ckb, Cldn10, Cldn18, Cldn4, Cldn6, Col14a1, Col22a1,
Col27a1, Col4a4, Colec10, Cped1, Cplx2, Crh, Crlf1, Ctdspl, Ctnnd2, Ctps1, Cxcl14, Cytl1, D630003M21Rik, Dhcr24, Dio2, Dmrt3, Dpysl5, Dtx4, Edn3, Ednra, Ednrb, Eml1, Entpd3, Nbl1, Epn3,
Eps8l2, Esrp1, Esrp2, Etv5, Eva1a, Eya1, Faim2, Fam162b, Fam174b, Fblim1, Fbln7, Fdps, Fgfbp1, Fgfr3, Fhdc1, Fmnl2, Fmod, Fnbp1l, Foxa1, Foxa2, Foxf1, Foxl1, Foxp2, Frmd6, Frrs1l,
Glcci1, Gli1, Gm15387, Gm2427, Gprc5a, Gprc5c, Grem2, Grhl2, H2-Q1, H2-Q2, H2-Q4, Hhip, Hsd11b2, Icam1, Idi1, Ifitm1, Igfbp2, Il13ra1, Il17re, Inip, Irx1, Irx2, Irx3, Irx5, Itga3,
Jun, Kank4, Kif12, Kras, Krt18, Krt7, Krt8, Lama1, Lama3, Lamb3, Lamc2, Large2, Ldlr, Lemd1, Lgr6, Liat1, Limch1, Lin7a, Tbx1, Lmod1, Lrrc8d, Lrrn1, Ly6h, Mad2l1, Mal2,
Map3k9, Mapk13, Mbip, Met, Mfap3l, Mgll, Pfn2, Mpzl2, Msc, Muc1, Mylk, Myo5c, Nalcn, Nap1l5, Nckap5, Ndnf, Nedd9, Net1, Nkx2-1, Nnat, Nrep, Nrg2, Ntn1, Nuak1, Nuak2,
Pam16l, Pag1, Pawr, Pbk, Pde7a, Pde9a, Pdgfc, Pik3r3, Pkp4, Plch2, Plekhg3, Pls1, Ppp1r3b, Prdm6, Prkci, Prom1, Prss22, Prss8, Ptch1, Ptch2, Pgf, Pth1r, Ptpn21, Ptprj, Rab15,
Rai14, Rasl11b, Rassf10, Rassf7, Rbp1, Rbpjl, Rdh10, Rerg, Rflnb, Rgma, Rnf43, Rtkn2, Scd2, Sema3e, Sema4f, Shisa7, Shtn1, Six4, Slc15a2, Slc40a1, Slc5a11, Sms, Sms-ps, Sncaip, Sqle,
St6gal1, St6gal2, Stmn1, Tes, Tgfb2, Tgfb3, Tgfbi, Thap12, Tiparp, Tjp3, Tmem132d, Tnfrsf19, Tns3, Trim2, Tspan11, Ttc6, Tub, Usp1, Usp46, Vwa2, Wfdc2, Wnt11, Wwc1, Zbtb18, Zfp536

Gene set: Wild-Type Yap-Deficient Embryonic Lungs GSE93339 1
Study: GSE93339
